# MCF7 BISINDOLYLMALEIMIDE IX 1ΜM 24H

Organism: Homo sapiens
Source: Enrichr library Sciplex Drug Perturbation Signatures 2025
Set type: genes differentially expressed after treatment with a drug or compound
Resource: https://jaspar.elixir.no/

Up-regulated or higher (499):
CYB561, KRT18, ATRX, PRNP, RPS24, AREG, RPS12, ARL15, RPS16, CCDC12, SLC25A16, MAGI3, FLNA, ABTB2, ATP5MC2, UBE2H, TRIM4, CHST11, GSPT1, MYO10, ATP1B1, KRT8, KIAA1217, DUSP16, BMPR2,
HDLBP, SLC25A42, ST3GAL1, ARL8B, KRT80, MRPL13, MLXIP, MLLT10, STK10, RPS5, LPP, DCLK1, PICALM, SPATA2L, RUNX1, ATP6V0E1, ATP1B3, LRMDA, ENSA, KHDRBS1, PPM1B, DTNA, RPL13A, PARK7, CDPF1,
LRPAP1, ZZEF1, TOGARAM1, DDX10, SAMD4A, FNDC3B, GTPBP4, HSP90AB1, CUEDC1, MYL12B, ERICH1, POMP, TAF7, SPAG9, TLK1, HSPB1, DNAJC1, ATP6V1A, ITSN2, RPL31, ESR1, SLX9, MALRD1, ACTN1, VDAC2,
SRBD1, SF3B2, DENND1B, EEF1A2, UBE2G2, DPY19L1, RPL8, PI4KB, PKM, ZNF148, MYO9A, TMEM184C, RDX, KMT2C, WASHC5, LRPPRC, AP1S3, RABGAP1L, EIF3B, FAF2, JPT2, RHOC, SLC7A1, AFF1, SLC6A4,
RCC1, RPL27, TRIM56, ATG7, ZNF782, UBR5, RPS9, DNM1, CSDE1, NOL10, RPS6, PTPN4, XBP1, PKN2, MB21D2, GPHN, TOP1, SMAD3, SLC35E1, PUS7, ABCF1, MAN1A1, CDYL2, SULF2, RNF216,
PPHLN1, ZNF791, CPA6, CCDC32, CCNB1IP1, CTTN, RSPH3, FAM53C, RALY, EDN1, SOS2, SLC3A2, CUL2, HLCS, LURAP1L, EEF2, MTG2, ABHD18, RPL32, WWP1, RNASE1, SLC19A2, TAF4, AFF4, LARP4B,
STX12, S100A11, ARPC1B, PYGB, AK7, HMBS, TPM1, VTI1A, MACF1, UBE2D2, RC3H1, ZKSCAN1, ABL2, SMARCC1, CELSR1, BAG3, RHOA, TXNL1, SRSF4, PDLIM7, RPL12, TRA2B, GET3, PRR14L, FAM168B,
MYO1E, NAV1, REV3L, RILPL1, BTBD2, FKBP15, TMC4, EIF4B, CCNI, COX19, FNBP1, KCNK6, NRCAM, DLGAP4, TRIP11, USP36, RPLP0, CASK, TOB2, AP1B1, RAB7A, MYO1B, ATP5F1E, RPL36AL, BACE1,
DDX24, SMARCA4, TMEM43, TRAF3, LPCAT1, TPD52L1, HERC4, CCDC170, SUPT3H, PIP5K1A, ARIH1, RHOBTB3, IPO7, MXD4, XPC, YWHAG, POLG2, GRHL2, LRRFIP2, ZFC3H1, ACTN4, RNF223, USP34, TIAM1, HELZ,
YWHAZ, KPNA6, RAB3GAP2, DIP2B, RNF114, TULP4, CLTA, PDIA3, GRB2, ARPC4-TTLL3, JPT1, NR2F2, PRKD2, HLA-E, PRSS23, SMIM44, IWS1, ARFGEF2, TMEM65, CDC42SE1, ISG20L2, STAM2, TBCA, NECTIN2, NIPBL,
HSP90AA1, UBC, SDAD1, SNX4, ANO6, GSK3B, EPHA6, RPL3, FOXO1, CTSD, EIF5B, ESYT2, ACTG1, RPS3, RHOD, NOL9, KRT19, TMEM64, RPL30, ARPC5, PNPT1, MDM2, RNPS1, CCDC6, BAIAP2L1,
DAAM1, ARMH4, DYNC1H1, RPL37A, HDGFL3, CYRIB, DSTN, ZMYM2, GPATCH2L, NMNAT1, SDCCAG8, TASP1, RPS19, MAPKAPK2, MRPS18B, IFT43, TBC1D1, TAF15, MYCBP2, TXNRD1, EIF2AK3, CDC50A, UBA52, GSN, EIF4A1,
RIC1, PTK2, STRN3, RBM4, GNB1, ITGAV, SEC31A, TMEM165, RPL18, SNTB2, GFUS, MRTFA, RTF2, UBE2D3, RBMX, USP8, COL5A1, KIAA1671, FHIT, PABPC1, ZFP36L1, NPEPPS, ELOF1, UBAP2, DNM2,
SUCO, CLIC4, TRIM37, ANKRD17, GPRC5A, RPS6KA3, LONRF2, SSR1, RBMS1, SPTSSB, PHB1, PEDS1, RPL28, ADRM1, CNPY2, FRYL, CCT5, KIF1B, MBOAT7, CNNM1, CLTC, ZNF430, NKAIN1, SEPTIN9, LMBR1,
RPLP1, IREB2, CSTB, ANKRD11, RPL37, ITPKC, MARK3, LMNA, ITGA2, MAPK6, ZFAND3, BIRC6, FUT8, TRA2A, SNX14, TMEM87B, BMP2K, VGLL4, COA1, ATP6V0D1, RNF4, SELENOI, DDX56, MAN2B1, CHURC1,
POLR2B, PPP6R3, VPS45, CD63, NADSYN1, BICDL1, NFAT5, APPBP2, RIGI, MGP, ANXA2, POTEF, GIPC1, PTPRK, SYAP1, HUWE1, MAVS, DCAF5, KDM5B, RALGAPA1, RPL15, ZNF292, TANC2, ANXA4, ALG3,
CEP89, TDG, MACC1, UGDH, CLNS1A, EIF3D, DAD1, TAOK3, WIPF2, S100A10, RPL10A, PTPRF, TUBA1C, GOLGA4, TPD52, KMT5B, EIF2B2, GMDS, EEIG1, BTBD7, FOXK2, ZNFX1, MBNL1, IGF2R, UTP20,
TGFB2, SLC25A2, RARS1, MIPEP, NRP1, EIF2AK2, SERPINA2, GDI2, ABCC3, BLTP2, RNF41, TSPAN15, PTPRE, KDM2A, NFATC2, ECPAS, TMED2, FAM222B, MTCH2, PRKD1, FBH1, LAMP1, FMN1, RNF168, CSTF1,
EIF4E2, FRMD5, TSC22D2, CRTC3, ATP2C1, XPO1, MYH9, RPS15, PRKRIP1, CFAP161, APTX, EP300, STC1, SYT1, TRIM16, RPS21, DENND5A, DLG5, GDF15, RPSA, HSPA4, USP32, MDGA2, SERINC5, STAT1,
B2M, RAD23A, SPINT2, RARA, PALLD, JUP, CHST15, POLR3C, PRKCH, KIF21A, KMT2A, RPS29, KLHDC10, PIK3C2A, UBL4A, SNX5, NBPF15, TIAM2, CAPZB, ARID2, THOC2, RPS28, SLC6A6, PPP1R3D

Down-regulated or lower (497):
ABCA12, ABHD12, ABHD17C, ABL1, ADGRG6, ADGRV1, ADIPOR2, AGAP1, AGR2, AHNAK, ALG8, ALMS1, ANK3, ANP32B, AOPEP, APBB2, APP, ARB2A, ARHGAP11B, ARHGAP44, ARHGDIA, ARL6IP1, ARPP19, ASPM, ATAD2,
ATG10, ATP2B1, ATP5F1A, ATP9A, ATXN1, ATXN3, AUTS2, BASP1, BAZ1B, BCAS1, BCAS3, BCAS4, BCL2, BICD1, BMP7, BPTF, BRCA1, BRCA2, BRI3BP, BRIP1, BRWD1, BSG, BTBD9, CADPS2, CALCR,
CALML5, CALR, CAMKMT, CAPNS1, CBL, CCNB1, CCSER1, CD55, CDK19, CDK6, CDV3, CEACAM5, CELF1, CEMIP2, CENPF, CEP128, CEP135, CFDP1, CHD6, CHLSN, CLCN3, CLSTN2, CNKSR3, COG5, COL4A5,
COX6C, COX8A, CPLANE1, CRADD, CRIM1, CRYBG1, CTCF, CTNNA3, CTNND2, CUL1, CUX1, CYBA, CYFIP1, DCAF7, DCDC2, DDHD1, DDX17, DEPTOR, DGKD, DHDDS, DHTKD1, DHX15, DIAPH1, DIDO1, DIS3L2,
DLGAP5, DNMT3A, DNPEP, DSCAM, DSPP, DST, EAPP, EHBP1, EHMT1, EIF3I, ELAPOR1, ELP2, EMCN, EMP2, EMSY, ENO1, ENOSF1, ENOX2, EPB41, EPB41L5, EPHA4, ERBB3, ERBB4, ERGIC1, ESCO1,
ESRP1, EVL, EXOC4, FAM193A, FANCA, FANCC, FANCI, FBXL18, FBXO42, FDPS, FGF12, FGF13, FHIP1A, FKTN, FOXK1, FOXO3, FOXP1, FTO, FUCA2, FXYD3, FZD6, G6PC3, GAB2, GALNT6, GAN,
GANAB, GAPDH, GAREM1, GFRA1, GLG1, GNAS, GNGT1, GOLGA1, GPATCH2, GPBP1, GPC6, GREB1, GRN, GSE1, H1-10, H2AC6, H3-3B, H4C3, HACD3, HCFC1, HDGF, HEATR1, HEATR6, HECTD4, HIP1,
HIVEP3, HNRNPA1, HNRNPA2B1, HNRNPK, HNRNPUL1, HS3ST3A1, HSPA5, ICA1, ICMT, IDI1, IFI27, IFITM3, IGF1R, IGFBP4, IMMP2L, INPP4B, INSR, IQGAP1, ITGB4, ITGB5, ITPR2, ITPRID2, JAK1, JARID2, KANSL1,
KANTR, KAT7, KAZN, KCTD3, KDELR1, KIAA1958, KIF13A, KITLG, KNL1, KPNA2, KPNB1, KTN1, KYNU, LAPTM4A, LARP1, LATS1, LIMK2, LRIF1, LRIG1, LRP11, LRP1B, LTBP1, LY6E, LYPD6B, MACROD1,
MACROD2, MAF1, MAP3K3, MAP4K5, MARCHF6, MBNL3, MBTD1, MCCC2, MECP2, MICU1, MINDY2, MIS18BP1, MKI67, MLEC, MLLT3, MON2, MPG, MPHOSPH9, MPP2, MRPL30, MRPS11, MSH2, MSI2, MTA3, MTDH,
MTSS1, MUC1, MUSK, MYB, MYO5A, NAP1L4, NBEA, NBR1, NCAM2, NCAPD2, NCKAP1, NCOA1, NEBL, NECAB1, NFIB, NFX1, NHP2, NHSL1, NPAS3, NR2C2, NR3C1, NR6A1, NRBP1, NSD3, NSMCE2,
NSUN7, NUCKS1, NUMB, NUP160, OSBPL9, PACS1, PANK3, PARD6B, PARN, PAXIP1, PBX1, PBX3, PCDH7, PCNT, PDIA4, PDIA6, PDLIM5, PDS5B, PDXK, PDZRN3, PEBP1, PHACTR2, PHF14, PHGDH, PHYKPL,
PIGT, PIK3R1, PKP4, PLEC, PLEKHA7, PLK2, PLOD2, PLXDC2, PMEPA1, POLE2, POLK, PPDPF, PPM1A, PPM1E, PPM1G, PPP3CA, PREX1, PRKCE, PRKDC, PRLR, PRPF6, PRR11, PRRC2B, PSMD14, PSMD2,
PSMD6, PTBP1, PTBP2, PTPRG, PUM1, QRICH1, RAB31, RABGAP1, RABL6, RAD21, RAD51B, RB1CC1, RBBP5, RBL1, RBM26, RBM47, RCOR1, RERE, RFWD3, RFX3, RGS3, RNF24, RNGTT, ROBO1, RORA,
RPL14, RPL36A, RPL6, RPL7, RPLP2, RPRD2, RPS15A, RPS18, RPS2, RPS4X, RPS8, RRM2, RTN3, RTN4RL1, SACK1B, SASH1, SBF2, SCD, SCUBE2, SDK1, SEMA3C, SEPTIN6, SERBP1, SERF2, SF3B3,
SGCG, SHANK2, SHISA9, SIN3A, SIPA1L1, SIPA1L3, SKA2, SKAP2, SLC1A5, SLC24A3, SLC25A1, SLC35B1, SLC38A1, SLC39A6, SLC44A1, SLC4A10, SMARCC2, SMC4, SMIM14, SMURF1, SMYD3, SNF8, SNRPB, SNX29, SON,
SORT1, SP3, SPECC1, SPIDR, SPIRE1, SPNS1, SPTBN1, SQLE, SRPK2, SSH1, SSNA1, STAG2, STC2, STIL, STMN1, STRBP, STX8, SUCLG2, SYCP2, SYNE2, SYT12, TACC1, TAGLN2, TAOK1, TAPBP,
TBC1D9, TBL1X, TBL1XR1, TENM3, TESK2, TET2, TFF1, TFF3, TGOLN2, THRB, THSD4, TIAL1, TLK2, TM7SF2, TM7SF3, TMCC1, TMED8, TMEM150C, TMEM205, TMSB10, TOP2A, TPI1, TPM4, TRPM7, TRPS1,
TSC22D1, TTC28, TTC3, TTLL10, TUBA1B, TUBB, TUBB4B, TUBD1, TUG1, TXNIP, UBA2, UBB, UBE2O, UBE3A, UBE4B, UBL3, UNK, USP37, USP48, UVRAG, VPS13A, VPS13B, VPS13D, VPS54, VWA8,
WDFY2, WDHD1, WIPF1, WWC3, WWOX, XPO4, XRN1, YLPM1, ZCCHC7, ZFAND6, ZFHX3, ZMYM4, ZMYND11, ZMYND8, ZNF106, ZNF124, ZNF217, ZNF236, ZNF721, ZNF730, ZNF83, ZNRF1
